Dimethylfumarate Dmf-Induced Tc17 Cd8 GSE116866 1
Mus musculus, Enrichr library RNAseq Automatic GEO Signatures Mouse

Study: GSE116866
Set type: genes differentially expressed between conditions of a GEO RNA-seq study

Up-regulated or higher (250):
Dkc1, Timm50, Cmss1, Eif2s1, Ak2, Dhx33, Polr1g, Shmt1, Tuba4a, Gm12250, Spp1, Ppa1, Mettl16, Srxn1, Clns1a, Top1mt, Bend3, Noc2l, Ca12, Rpl36al, Surf2, Eef1e1, Psmb5, Trmt6, Ndufa5,
Gfod1, Ankrd13b, Pdap1, Qtrt2, Nop2, Mrpl55, Ube2e1, Llph, Uqcrq, Rps19bp1, Alcam, Mrps18b, Eif4ebp1, Guk1, Dph3, Mrpl38, Eci1, Tnfrsf9, Mov10, Timm23, Map2k3, Bccip, Rcc1, Timm8b, Hint1,
Gnpnat1, Mrps7, Pfas, Ifrd2, Tacc2, Gzmb, Ampd2, Mrto4, Otud6b, Alad, Pum3, Gsto1, Aarsd1, Rpf2, Dynll1, Isyna1, Nefh, Ctu2, Ttc39c, Bag1, Tspan4, Tomm5, Gnl1, Wdr55, Mrpl12,
Polr3d, Nop10, GM20390, Tarbp1, Ifi35, Wdr18, Tns1, Prmt7, Mt2, Dhodh, Mtap, Pold2, Noc4l, Txn1, Ppp1r14b, Ifng, Timm17a, Heatr3, Polr1b, Pprc1, Ipo4, Adgrg1, Cops7a, Nr4a3, Gpatch4,
Sigmar1, Pop1, Nek6, Mrm3, Gaa, Psma3, Ybx3, Nme1, Dusp5, Atp5mk, Eif3g, Polr1e, Spin2c, Polr2f, Srm, Pa2g4, Lyar, Stoml2, 9130401M01Rik, Aatf, Eif1ax, Cfap298, Iigp1, Hars1, Atp5mc1,
Creld2, Hspe1, Mrps6, Cfdp1, Atad3a, Repin1, Snrpd3, Rrp9, Qdpr, Wdr74, Mettl1, Usp50, Gtf2f2, Rasal1, Ebna1bp2, Dcaf13, Tmem201, Rbm8a, Ruvbl1, Btg3, St6galnac4, Gtpbp4, Prf1, Adsl, Snrpd2,
Cd200, Pno1, Rmdn3, Pole4, Irf8, Zfpm1, Rrp15, Pdia6, Bud23, Xcl1, Myc, Ppan, Snu13, Rps27l, Tbl3, Ftsj3, Apex1, Mrpl37, Polr2e, Nop16, Smyd5, Bzw2, Fdx2, Sf3a2, Farsa,
Mrpl16, Eomes, Epcam, Idi1, Zmynd19, Timm8a1, Ccdc86, Psmd11, Grwd1, Mybbp1a, Wdr46, Slc25a22, Mrpl11, Ahsa1, Erh, Gm7666, Tigit, Hax1, Mak16, Zbtb32, Mt1, Dpy30, Cct7, Tnfsf10, Rpia,
Prdx3, Mesd, Manf, Zfp708, Nsun5, Hsf1, Nop14, Nop56, Rsl1d1, Cinp, Batf3, Bysl, Sf3b5, Hyou1, Ppif, Eif1ad, Lap3, Aen, Il1rl1, Slc19a1, Nucleolin, Coro2a, Nolc1, Aebp1, Nudc,
Get3, Adrm1, Phb1, Nhp2, Nip7, Klrk1, Samm50, Ddx56, Magohb, Igtp, Larp1b, Gnl3, Utp15, Ltv1, Rbm19, Ccl1, Mrpl36, Nle1, Utp4, Smyd2, Jagn1, Denr, Ndufb6, Tbrg4, Npm3

Down-regulated or lower (250):
Crtc3 Top2a Atp2a3 Senp7 Pitpnc1 Flna Rbl2 Cd47 Mis18bp1 Triml1 Pou2af1 Adam12 Abca7 Xylt2 Iqgap3 Mpp2 Psap Syt11 Nxpe3 Gabbr1 Tmem131 Kif14 Ep300 Castor2 Sash3
Klhl24 Apbb1 Adam19 Ogt Lrrc75b GM17535 Themis Cpt1a Dgat1 Espn Ppp1r14c Dnah12 Adgrg5 Fam168a Kat6b Pan2 G2e3 Atosa Prr11 Sntb1 Abhd8 Abcd1 Tspan2 Cntrob Map3k5
Sike1 Flnb Kctd12 Susd3 Rorc Hdac7 Tle3 Tecpr1 9930111J21Rik1 Dap Abi3 Card11 Pde3b Fgd3 Slc27a6 Il17ra Tnfrsf25 Cpm Foxm1 Add3 Arhgap39 Myo1f Tbc1d4 Tspoap1 Rps6ka3
Rora Stim1 Ets1 Nusap1 Ube2h St6gal1 Madd Zc3hav1 Ccni Zmym3 Nlrc3 Apold1 Skap2 Gm29216 Serpinb1a Hjurp Bckdha Stom Cenpf Cep97 Lpxn Sord Zfp169 Zfp236 Cic
Cenpe Il1r1 Arhgef18 Cerk Aak1 Rsrp1 Cep350 Itga3 Ctla4 Nt5e Ckap5 Usp32 Pltp Neil3 Dhx57 Ugcg Cep72 Cacna1i Pde4d Chd3 Stac2 Syne1 Tspan32 Agbl5 Sptbn1
Ltb4r1 Nr2c2 Endod1 Ccng2 Satb1 Arhgap4 Emb Picalm C920009B18Rik Chd6 Srgap2 Bnip3l Phf21a Trp53inp1 Vrk3 Cd101 Stk38 Cdkn2c Xiap Rarg Sbno2 Igfbp4 Pan3 Marf1 Ahnak
Glipr2 Trpc4ap Ccnb2 Ssh2 Fmo1 Itgam Zfp354c Vezf1 Il17re Jakmip1 Ust Ncapd2 Podnl1 Jup Kdm4a Cysltr2 Ikzf3 Nipal3 Med13 Smim14 Ifngr1 Acox3 Depdc1b Evi2b Smg6
Unc13a Prkcq Cacnb3 Aspm Esyt2 Gm14391 Atg9a Tead3 Tmem106b Kdm7a Abhd15 Sorbs1 Ric1 Prxl2c Btbd2 Sp4 Ecm1 Pde5a Rtkn2 Aqp3 Top2b Dpp4 Xcr1 Dock11 Sesn3
Arhgef11 Ypel2 Kmt2c Plekho1 Unc119b AB124611 Aff3 Bltp1 Flot1 1600014C10Rik Nebl Tut4 Bcl3 Mctp2 Mapk3 Kdm3a Il7r Cdk19 Gm45062 Ramp1 Dlgap5 Zfp26 Plekhg2 Bmal1 Slc43a2
Mxd1 Depdc1a Zfp871 Kmt2e Nav2 Cdc25b Cited4 Paqr8 Cxcr6 Itgb7 Myb Kif21b Slc4a8 Itpr3 Kcna3 Cd84 C2cd5 Arhgap19 Nrip1 Rb1 Abca2 Mgll Id2 Ulk2 Jak2
